Piroxicam_NCI-H1792
Homo sapiens, Harmonizome dataset Tahoe Therapeutics Tahoe 100M Perturbation Atlas

Piroxicam perturbation in NCI-H1792 cell line (Tahoe Therapeutics)

Set type: drug perturbation
Association: gene-drug perturbation associations by differential expression of gene following drug perturbation
Measurement: gene expression by RNA-seq

Increased expression (100):
MT2A VEGFA TMSB10 AKAP12 CD44 SMAD3 RPS3 MYC EEF1A1 EEF2 EIF4H RPLP1 RPS12 HLA-B RPS21 BHLHE40 NAV2 RPS29 RPL23 RPL36 RPL13A ADAMTS14 FAM20C ACTG1 RPLP2
RPL37A RPS19 RPL31 TMSB4X OS9 KLF6 EIF1 RACK1 P4HA2 RPL32 RPL12 PPP1R15A OPTN HIF1A IER3 RPL38 MYH9 HSPA8 MLPH RPL11 HNRNPH1 H1-0 BACE2 RPL18 ABI1
FAM107B BNIP3 CALM2 PRRC2C CD59 RPL34 CST3 RPS18 TM4SF1 SLC6A6 RPL26 PTMA RPL17-C18orf32 DAB2 ATP5MC2 BRD2 ICAM1 SFTPA2 ARFGAP1 CNOT12 G0S2 ZMIZ1 LAMB3 CEP250 RPL7A
RPS17 RPL5 CALR AMPD3 SYNCRIP SUN1 NACA RPL14 DNMBP EMP1 RPS10 UBAP2L SEC61G MARS1 YTHDF1 ITGB1 CAVIN1 PTPRM KDM3A CTNND1 SPG7 FLNA TMED9 APP NECTIN2

Decreased expression (100):
- PDE4D (phosphodiesterase 4D)
- FNDC3B (fibronectin type III domain containing 3B)
- PCBP2 (poly(rC) binding protein 2)
- SDK1 (sidekick cell adhesion molecule 1)
- SOD2 (superoxide dismutase 2)
- USP34 (ubiquitin specific peptidase 34)
- KDM2A (lysine demethylase 2A)
- CAMK1D (calcium/calmodulin dependent protein kinase ID)
- PDIA3 (protein disulfide isomerase family A member 3)
- PHLDA1 (pleckstrin homology like domain family A member 1)
- EDIL3 (EGF like and discoidin domains 3)
- IGFBP3 (insulin like growth factor binding protein 3)
- FN1 (fibronectin 1)
- GPRC5A (G protein-coupled receptor class C group 5 member A)
- RICTOR (RPTOR independent companion of MTOR complex 2)
- UBA6 (ubiquitin like modifier activating enzyme 6)
- NRG1 (neuregulin 1)
- GPC6 (glypican 6)
- HMGA2 (high mobility group AT-hook 2)
- AGAP1 (ArfGAP with GTPase domain, ankyrin repeat and PH domain 1)
- RAB1A (RAB1A, member RAS oncogene family)
- RBPJ (recombination signal binding protein for immunoglobulin kappa J region)
- PSD3 (pleckstrin and Sec7 domain containing 3)
- DPYD (dihydropyrimidine dehydrogenase)
- DLG1 (discs large MAGUK scaffold protein 1)
- PARP8 (poly(ADP-ribose) polymerase family member 8)
- MEF2A (myocyte enhancer factor 2A)
- UBR5 (ubiquitin protein ligase E3 component n-recognin 5)
- RBMS3 (RNA binding motif single stranded interacting protein 3)
- CDH2 (cadherin 2)
- CD55 (CD55 molecule (Cromer blood group))
- P4HB (prolyl 4-hydroxylase subunit beta)
- JMJD1C (jumonji domain containing 1C)
- GRB10 (growth factor receptor bound protein 10)
- TANC2 (tetratricopeptide repeat, ankyrin repeat and coiled-coil containing 2)
- MKLN1 (muskelin 1)
- CSGALNACT1 (chondroitin sulfate N-acetylgalactosaminyltransferase 1)
- SETD5 (SET domain containing 5)
- GAPDH (glyceraldehyde-3-phosphate dehydrogenase)
- ASPH (aspartate beta-hydroxylase)
- RIOK3 (RIO kinase 3)
- HSPA5 (heat shock protein family A (Hsp70) member 5)
- LOX (lysyl oxidase)
- ABCA1 (ATP binding cassette subfamily A member 1)
- RAI14 (retinoic acid induced 14)
- ITPR1 (inositol 1,4,5-trisphosphate receptor type 1)
- DDIT3 (DNA damage inducible transcript 3)
- PLOD2 (procollagen-lysine,2-oxoglutarate 5-dioxygenase 2)
- DST (dystonin)
- FTH1 (ferritin heavy chain 1)
- MAGI2 (membrane associated guanylate kinase, WW and PDZ domain containing 2)
- PLEKHA5 (pleckstrin homology domain containing A5)
- PTK2 (protein tyrosine kinase 2)
- VMP1 (vacuole membrane protein 1)
- PABPC1 (poly(A) binding protein cytoplasmic 1)
- KYNU (kynureninase)
- PTGS2 (prostaglandin-endoperoxide synthase 2)
- GBE1 (1,4-alpha-glucan branching enzyme 1)
- PTPN12 (protein tyrosine phosphatase non-receptor type 12)
- ERO1A (endoplasmic reticulum oxidoreductase 1 alpha)
- CDCP1 (CUB domain containing protein 1)
- SERPINE2 (serpin family E member 2)
- ITCH (itchy E3 ubiquitin protein ligase)
- ZFAND3 (zinc finger AN1-type containing 3)
- CANX (calnexin)
- NHS (NHS actin remodeling regulator)
- NGLY1 (N-glycanase 1)
- PIAS2 (protein inhibitor of activated STAT 2)
- P4HA1 (prolyl 4-hydroxylase subunit alpha 1)
- NFAT5 (nuclear factor of activated T cells 5)
- RAD51B (RAD51 paralog B)
- GNGT1 (G protein subunit gamma transducin 1)
- HERC4 (HECT and RLD domain containing E3 ubiquitin protein ligase 4)
- MRPS6 (mitochondrial ribosomal protein S6)
- FHIP1A (FHF complex subunit HOOK interacting protein 1A)
- CLIC4 (CLIC family member 4)
- PNPT1 (polyribonucleotide nucleotidyltransferase 1)
- MBNL1 (muscleblind like splicing regulator 1)
- ZFP36L1 (ZFP36 like 1 zinc finger CCCH-type)
- ARIH1 (ariadne RBR E3 ubiquitin protein ligase 1)
- GLCCI1 (glucocorticoid induced 1)
- SEMA3C (semaphorin 3C)
- MAP3K2 (mitogen-activated protein kinase kinase kinase 2)
- BCAT1 (branched chain amino acid transaminase 1)
- DIAPH2 (diaphanous related formin 2)
- NDRG1 (N-myc downstream regulated 1)
- FAM13A (family with sequence similarity 13 member A)
- FBN1 (fibrillin 1)
- HSP90B1 (heat shock protein 90 beta family member 1)
- ZSWIM6 (zinc finger SWIM-type containing 6)
- ETV6 (ETS variant transcription factor 6)
- MARCKS (myristoylated alanine rich protein kinase C substrate)
- RNF24 (ring finger protein 24)
- BTG1 (BTG anti-proliferation factor 1)
- PAPPA (pappalysin 1)
- TAS2R14 (taste 2 receptor member 14)
- RBM39 (RNA binding motif protein 39)
- ITGA2 (integrin subunit alpha 2)
- SCD (stearoyl-CoA desaturase)
- MAML3 (mastermind like transcriptional coactivator 3)
